Organism: Homo sapiens
Source: Harmonizome dataset Tahoe Therapeutics Tahoe 100M Perturbation Atlas
Set type: drug perturbation
Association: gene-drug perturbation associations by differential expression of gene following drug perturbation
Measurement: gene expression by RNA-seq

Increased expression (100):
- AKAP12 (A-kinase anchoring protein 12)
- SDK1 (sidekick cell adhesion molecule 1)
- GRB10 (growth factor receptor bound protein 10)
- VIM (vimentin)
- STC1 (stanniocalcin 1)
- NDRG1 (N-myc downstream regulated 1)
- GPRC5A (G protein-coupled receptor class C group 5 member A)
- ABTB2 (ankyrin repeat and BTB domain containing 2)
- CDH13 (cadherin 13)
- NAV2 (neuron navigator 2)
- TFPI2 (tissue factor pathway inhibitor 2)
- PITPNC1 (phosphatidylinositol transfer protein cytoplasmic 1)
- CXCL8 (C-X-C motif chemokine ligand 8)
- PCBP2 (poly(rC) binding protein 2)
- EFNA5 (ephrin A5)
- HIVEP2 (HIVEP zinc finger 2)
- ITPR1 (inositol 1,4,5-trisphosphate receptor type 1)
- AGAP1 (ArfGAP with GTPase domain, ankyrin repeat and PH domain 1)
- P4HB (prolyl 4-hydroxylase subunit beta)
- KDM2A (lysine demethylase 2A)
- ITGA2 (integrin subunit alpha 2)
- ABL2 (ABL proto-oncogene 2, non-receptor tyrosine kinase)
- LOXL2 (lysyl oxidase like 2)
- SERPINE1 (serpin family E member 1)
- PHLDA1 (pleckstrin homology like domain family A member 1)
- TIMP1 (TIMP metallopeptidase inhibitor 1)
- MTSS1 (MTSS I-BAR domain containing 1)
- APBB2 (amyloid beta precursor protein binding family B member 2)
- GAPDH (glyceraldehyde-3-phosphate dehydrogenase)
- MAP4K4 (mitogen-activated protein kinase kinase kinase kinase 4)
- AKAP13 (A-kinase anchoring protein 13)
- GBE1 (1,4-alpha-glucan branching enzyme 1)
- HMGA2 (high mobility group AT-hook 2)
- USP34 (ubiquitin specific peptidase 34)
- DOCK5 (dedicator of cytokinesis 5)
- CAMK1D (calcium/calmodulin dependent protein kinase ID)
- PDGFA (platelet derived growth factor subunit A)
- JARID2 (jumonji and AT-rich interaction domain containing 2)
- LOX (lysyl oxidase)
- PLOD2 (procollagen-lysine,2-oxoglutarate 5-dioxygenase 2)
- VEGFA (vascular endothelial growth factor A)
- DTNA (dystrobrevin alpha)
- MSRB3 (methionine sulfoxide reductase B3)
- PTK2 (protein tyrosine kinase 2)
- RABGEF1 (RAB guanine nucleotide exchange factor 1)
- RAB1A (RAB1A, member RAS oncogene family)
- ASCC3 (activating signal cointegrator 1 complex subunit 3)
- ZSWIM6 (zinc finger SWIM-type containing 6)
- ASPH (aspartate beta-hydroxylase)
- GALNT18 (polypeptide N-acetylgalactosaminyltransferase 18)
- HMGA1 (high mobility group AT-hook 1)
- MYC (MYC proto-oncogene, bHLH transcription factor)
- AADAC (arylacetamide deacetylase)
- KTN1 (kinectin 1)
- ATXN1 (ataxin 1)
- GFPT2 (glutamine--fructose-6-phosphate transaminase 2)
- LRRFIP1 (LRR binding FLII interacting protein 1)
- CD44 (CD44 molecule (IN blood group))
- ANGPTL4 (angiopoietin like 4)
- FLNB (filamin B)
- PABPC1 (poly(A) binding protein cytoplasmic 1)
- ARIH1 (ariadne RBR E3 ubiquitin protein ligase 1)
- GREB1L (GREB1 like retinoic acid receptor coactivator)
- FAM107B (family with sequence similarity 107 member B)
- SIK3 (SIK family kinase 3)
- BNIP3L (BCL2 interacting protein 3 like)
- FTH1 (ferritin heavy chain 1)
- EGR1 (early growth response 1)
- ESYT2 (extended synaptotagmin 2)
- ASAP1 (ArfGAP with SH3 domain, ankyrin repeat and PH domain 1)
- MAGI2 (membrane associated guanylate kinase, WW and PDZ domain containing 2)
- SEC24A (SEC24 homolog A, COPII component)
- MYO10 (myosin X)
- CA12 (carbonic anhydrase 12)
- EEF2 (eukaryotic translation elongation factor 2)
- MACF1 (microtubule actin crosslinking factor 1)
- PPFIBP1 (PPFIB scaffold protein 1)
- SMAD3 (SMAD family member 3)
- NEDD4L (NEDD4 like E3 ubiquitin protein ligase)
- ATP2B4 (ATPase plasma membrane Ca2+ transporting 4)
- LDHA (lactate dehydrogenase A)
- ANTXR2 (ANTXR cell adhesion molecule 2)
- APLP2 (amyloid beta precursor like protein 2)
- NFATC2 (nuclear factor of activated T cells 2)
- IL1B (interleukin 1 beta)
- TGM2 (transglutaminase 2)
- UBE2E2 (ubiquitin conjugating enzyme E2 E2)
- SEC31A (SEC31 homolog A, COPII component)
- FHIP1A (FHF complex subunit HOOK interacting protein 1A)
- GOLGA4 (golgin A4)
- TANC2 (tetratricopeptide repeat, ankyrin repeat and coiled-coil containing 2)
- RUNX1 (RUNX family transcription factor 1)
- PKM (pyruvate kinase M1/2)
- RBPJ (recombination signal binding protein for immunoglobulin kappa J region)
- RICTOR (RPTOR independent companion of MTOR complex 2)
- RAP1B (RAP1B, member of RAS oncogene family)
- EXT1 (exostosin glycosyltransferase 1)
- MYADM (myeloid associated differentiation marker)
- MT2A (metallothionein 2A)
- CLMP (CXADR like cell adhesion molecule)

Decreased expression (100):
- HSPA5 (heat shock protein family A (Hsp70) member 5)
- HIF1A (hypoxia inducible factor 1 subunit alpha)
- NAMPT (nicotinamide phosphoribosyltransferase)
- GLCCI1 (glucocorticoid induced 1)
- CSGALNACT1 (chondroitin sulfate N-acetylgalactosaminyltransferase 1)
- RAD51B (RAD51 paralog B)
- NCOA7 (nuclear receptor coactivator 7)
- PDE4D (phosphodiesterase 4D)
- KDM3A (lysine demethylase 3A)
- ZMYND8 (zinc finger MYND-type containing 8)
- AOPEP (aminopeptidase O (putative))
- INPP4B (inositol polyphosphate-4-phosphatase type II B)
- PTPRK (protein tyrosine phosphatase receptor type K)
- OSMR (oncostatin M receptor)
- HSP90B1 (heat shock protein 90 beta family member 1)
- ETV6 (ETS variant transcription factor 6)
- PAPPA (pappalysin 1)
- DST (dystonin)
- HEG1 (heart development protein with EGF like domains 1)
- GPC6 (glypican 6)
- CANX (calnexin)
- GCC2 (GRIP and coiled-coil domain containing 2)
- ZBTB20 (zinc finger and BTB domain containing 20)
- STRN3 (striatin 3)
- COL12A1 (collagen type XII alpha 1 chain)
- ABCA6 (ATP binding cassette subfamily A member 6)
- KYNU (kynureninase)
- KCNQ5 (potassium voltage-gated channel subfamily Q member 5)
- PTPRR (protein tyrosine phosphatase receptor type R)
- PTGIS (prostaglandin I2 synthase)
- BABAM2 (BRISC and BRCA1 A complex member 2)
- FAM20C (FAM20C golgi associated secretory pathway kinase)
- SUMF1 (sulfatase modifying factor 1)
- IMMP2L (inner mitochondrial membrane peptidase subunit 2)
- MECOM (MDS1 and EVI1 complex locus)
- SPRED2 (sprouty related EVH1 domain containing 2)
- PRELID2 (PRELI domain containing 2)
- FNBP1 (formin binding protein 1)
- HDLBP (high density lipoprotein binding protein)
- H1-0 (H1.0 linker histone)
- ANTXR1 (ANTXR cell adhesion molecule 1)
- ZNF804A (zinc finger protein 804A)
- NPC1 (NPC intracellular cholesterol transporter 1)
- DPYD (dihydropyrimidine dehydrogenase)
- RAB27B (RAB27B, member RAS oncogene family)
- WSB1 (WD repeat and SOCS box containing 1)
- DDX60L (DExD/H-box 60 like)
- RBM39 (RNA binding motif protein 39)
- MBD5 (methyl-CpG binding domain protein 5)
- KCTD16 (potassium channel tetramerization domain containing 16)
- ABCA1 (ATP binding cassette subfamily A member 1)
- LMAN1 (lectin, mannose binding 1)
- RNF24 (ring finger protein 24)
- ARHGAP24 (Rho GTPase activating protein 24)
- CEP95 (centrosomal protein 95)
- TBL1XR1 (TBL1X/Y related 1)
- CAB39 (calcium binding protein 39)
- ZFR (zinc finger RNA binding protein)
- KSR1 (kinase suppressor of ras 1)
- LARS1 (leucyl-tRNA synthetase 1)
- MEIS1 (Meis homeobox 1)
- GALK2 (galactokinase 2)
- CACNA2D1 (calcium voltage-gated channel auxiliary subunit alpha2delta 1)
- P4HA2 (prolyl 4-hydroxylase subunit alpha 2)
- VCL (vinculin)
- TFPI (tissue factor pathway inhibitor)
- ARID5B (AT-rich interaction domain 5B)
- RALA (RAS like proto-oncogene A)
- ANAPC5 (anaphase promoting complex subunit 5)
- IFI16 (interferon gamma inducible protein 16)
- SCLT1 (sodium channel and clathrin linker 1)
- LRRC49 (leucine rich repeat containing 49)
- FRMD5 (FERM domain containing 5)
- MIB1 (MIB E3 ubiquitin protein ligase 1)
- ARFGEF2 (ARF guanine nucleotide exchange factor 2)
- PHF3 (PHD finger protein 3)
- APOLD1 (apolipoprotein L domain containing 1)
- MTERF1 (mitochondrial transcription termination factor 1)
- PHF14 (PHD finger protein 14)
- KLF7 (KLF transcription factor 7)
- ANKIB1 (ankyrin repeat and IBR domain containing 1)
- PID1 (phosphotyrosine interaction domain containing 1)
- RHOBTB3 (Rho related BTB domain containing 3)
- MARCHF6 (membrane associated ring-CH-type finger 6)
- APP (amyloid beta precursor protein)
- ARHGAP5 (Rho GTPase activating protein 5)
- ENOSF1 (enolase superfamily member 1)
- B4GALT5 (beta-1,4-galactosyltransferase 5)
- TRPC4AP (transient receptor potential cation channel subfamily C member 4 associated protein)
- TGFBR2 (transforming growth factor beta receptor 2)
- MAP4 (microtubule associated protein 4)
- RNF149 (ring finger protein 149)
- SPIDR (scaffold protein involved in DNA repair)
- NAALADL2 (N-acetylated alpha-linked acidic dipeptidase like 2)
- CTNND1 (catenin delta 1)
- FOXP2 (forkhead box P2)
- ICA1 (islet cell autoantigen 1)
- MAN2A1 (mannosidase alpha class 2A member 1)
- HECTD1 (HECT domain E3 ubiquitin protein ligase 1)
- CDK17 (cyclin dependent kinase 17)

Gene list: Vemurafenib_NCI-H1792
Vemurafenib perturbation in NCI-H1792 cell line (Tahoe Therapeutics)
